CPC006 HEPG2 6H-BRD-K49371609-0.09
Homo sapiens, Enrichr library LINCS L1000 Chem Pert

Set type: genes differentially expressed after treatment with a drug or compound
Resource: https://clue.io/

Up-regulated or higher (58):
NOX1, ALDH4A1, NEU2, NR0B1, CLCNKB, ADSL, BCKDHB, ST3GAL6, MAPRE3, NRF1, MPP3, OCEL1, ALMS1, ITGA8, ITIH4, FERMT2, AHCYL2, PNLIPRP2, GABBR1, ADCK2, IL16, DIMT1, ZKSCAN4, PMPCA, CLOCK,
WWC2, LGR4, IL12A, KNG1, DTNA, ZBTB24, HAVCR1, WSB1, NR0B2, NR2F6, NR3C1, ATXN2L, ATP6V0A1, ATP6V0A2, IGHM, PMP22, SBSPON, GSAP, ADRA1A, DLEC1, WASHC3, ZNF493, GNL3L, IMPG1, PRR16,
ITGB3, RARB, PRPF18, CTSL, NOP14-AS1, ETAA1, PIP4K2A, PPFIBP2

Down-regulated or lower (112):
- ABCC2 (ATP binding cassette subfamily C member 2)
- CLPTM1 (CLPTM1 regulator of GABA type A receptor forward trafficking)
- CYLD (CYLD lysine 63 deubiquitinase)
- CCDC198 (coiled-coil domain containing 198)
- KHDC4 (KH domain containing 4, pre-mRNA splicing factor)
- CA12 (carbonic anhydrase 12)
- CNTLN (centlein)
- PSPH (phosphoserine phosphatase)
- RXYLT1 (ribitol xylosyltransferase 1)
- SLC3A2 (solute carrier family 3 member 2)
- FOXA2 (forkhead box A2)
- TMEM267 (transmembrane protein 267)
- FOXG1 (forkhead box G1)
- JMJD6 (jumonji domain containing 6, arginine demethylase and lysine hydroxylase)
- ARID5B (AT-rich interaction domain 5B)
- DHX34 (DExH-box helicase 34)
- ASB1 (ankyrin repeat and SOCS box containing 1)
- GRIN2C (glutamate ionotropic receptor NMDA type subunit 2C)
- OPLAH (5-oxoprolinase, ATP-hydrolysing)
- ICAM3 (intercellular adhesion molecule 3)
- HIKESHI (heat shock protein nuclear import factor hikeshi)
- HOXD10 (homeobox D10)
- CCT8 (chaperonin containing TCP1 subunit 8)
- HROB (homologous recombination factor with OB-fold)
- NNT (nicotinamide nucleotide transhydrogenase)
- GHRH (growth hormone releasing hormone)
- PSME2 (proteasome activator subunit 2)
- EGFL6 (EGF like domain multiple 6)
- IARS2 (isoleucyl-tRNA synthetase 2, mitochondrial)
- ZNF586 (zinc finger protein 586)
- NOP16 (NOP16 nucleolar protein)
- CDH1 (cadherin 1)
- EED (embryonic ectoderm development)
- TIMP2 (TIMP metallopeptidase inhibitor 2)
- ABLIM1 (actin binding LIM protein 1)
- DNAJA3 (DnaJ heat shock protein family (Hsp40) member A3)
- BSPRY (B-box and SPRY domain containing)
- RHOV (ras homolog family member V)
- EML3 (EMAP like 3)
- METRN (meteorin, glial cell differentiation regulator)
- ANKRA2 (ankyrin repeat family A member 2)
- IGHM (immunoglobulin heavy constant mu)
- HAND2 (heart and neural crest derivatives expressed 2)
- BCAT2 (branched chain amino acid transaminase 2)
- ITGA2B (integrin subunit alpha 2b)
- SOX11 (SRY-box transcription factor 11)
- SPAG7 (sperm associated antigen 7)
- BMP15 (bone morphogenetic protein 15)
- EGFR (epidermal growth factor receptor)
- PLXNA1 (plexin A1)
- BABAM2 (BRISC and BRCA1 A complex member 2)
- GUCA1A (guanylate cyclase activator 1A)
- DDX19A (DEAD-box helicase 19A)
- LPGAT1 (lysophosphatidylglycerol acyltransferase 1)
- HFE (homeostatic iron regulator)
- RFPL2 (ret finger protein like 2)
- PTK2B (protein tyrosine kinase 2 beta)
- HSPH1 (heat shock protein family H (Hsp110) member 1)
- MNAT1 (MNAT1 component of CDK activating kinase)
- MAP2K5 (mitogen-activated protein kinase kinase 5)
- ESRRA (estrogen related receptor alpha)
- ANKRD36BP2 (ankyrin repeat domain 36B pseudogene 2)
- DAXX (death domain associated protein)
- CYP20A1 (cytochrome P450 family 20 subfamily A member 1)
- CHMP6 (charged multivesicular body protein 6)
- DPP6 (dipeptidyl peptidase like 6)
- CD6 (CD6 molecule)
- ATP2B2 (ATPase plasma membrane Ca2+ transporting 2)
- JADE2 (jade family PHD finger 2)
- RALA (RAS like proto-oncogene A)
- DR1 (down-regulator of transcription 1)
- SORBS3 (sorbin and SH3 domain containing 3)
- MELK (maternal embryonic leucine zipper kinase)
- DEPDC5 (DEP domain containing 5, GATOR1 subcomplex subunit)
- SYP (synaptophysin)
- APBA1 (amyloid beta precursor protein binding family A member 1)
- CD7 (CD7 molecule)
- FKBP4 (FKBP prolyl isomerase 4)
- DSG2 (desmoglein 2)
- CCND3 (cyclin D3)
- RPL18 (ribosomal protein L18)
- GJB1 (gap junction protein beta 1)
- SEC61A2 (SEC61 translocon subunit alpha 2)
- SLC25A14 (solute carrier family 25 member 14)
- CHI3L1 (chitinase 3 like 1)
- C5 (complement C5)
- STAT5B (signal transducer and activator of transcription 5B)
- APEH (acylaminoacyl-peptide hydrolase)
- CSTF2T (cleavage stimulation factor subunit 2 tau variant)
- CYP4A11 (cytochrome P450 family 4 subfamily A member 11)
- FABP5 (fatty acid binding protein 5)
- PSMD2 (proteasome 26S subunit ubiquitin receptor, non-ATPase 2)
- CENPC (centromere protein C)
- CPSF1 (cleavage and polyadenylation specific factor 1)
- NPEPL1 (aminopeptidase like 1)
- EIF4E2 (eukaryotic translation initiation factor 4E family member 2)
- FUT3 (fucosyltransferase 3 (Lewis blood group))
- CSF3 (colony stimulating factor 3)
- DNALI1 (dynein axonemal light intermediate chain 1)
- KLHL21 (kelch like family member 21)
- RPN1 (ribophorin I)
- CTSD (cathepsin D)
- ARHGAP28 (Rho GTPase activating protein 28)
- CACNB1 (calcium voltage-gated channel auxiliary subunit beta 1)
- STAT3 (signal transducer and activator of transcription 3)
- ATP8B4 (ATPase phospholipid transporting 8B4 (putative))
- DMAC2L (distal membrane arm assembly component 2 like)
- ARSL (arylsulfatase L)
- CARMIL1 (capping protein regulator and myosin 1 linker 1)
- HTATSF1 (HIV-1 Tat specific factor 1)
- CTF1 (cardiotrophin 1)
- CCDC40 (coiled-coil domain 40 molecular ruler complex subunit)
